# CA5B

Organism: Homo sapiens
Source: Harmonizome dataset LINCS L1000 CMAP CRISPR Knockout Consensus Signatures
Set type: gene perturbation
Association: gene-gene associations by differential expression of gene A following perturbation of gene B
Measurement: gene expression by L1000 assay

carbonic anhydrase VB, mitochondrial. Carbonic anhydrases (CAs) are a large family of zinc metalloenzymes that catalyze the reversible hydration of carbon dioxide. They participate in a variety of biological processes, including respiration, calcification, acid-base balance, bone resorption, and the formation of aqueous humor, cerebrospinal fluid, saliva, and gastric acid. They show extensive diversity in tissue distribution and in their subcellular localization. CA VB is localized in the mitochondria and shows the highest sequence similarity to the other mitochondrial CA, CA VA. It has a wider tissue distribution than CA VA, which is restricted to the liver. The differences in tissue distribution suggest that the two mitochondrial carbonic anhydrases evolved to assume different physiologic roles. [provided by RefSeq, Jul 2008] (NCBI Entrez Gene Database, 11238)

Increased expression (249):
HSPA1A, XIC, ALDH1A1, TM4SF1, E2F2, IGFBP2, FN1, TIMP1, PTGS2, PLK2, AMIGO2, DIPK1A, ALB, KRT18, IKBKE, FST, TIMM22, CFB, APOB, SMAD3, GPX2, PSCA, TPM2, SERPINB2, PEG10,
GATA6, CDKN1A, SCGB2A1, BIK, CRP, BCAT2, FOLR1, SGK1, KANK1, SGCE, TNFAIP3, IL1R1, SERPINB5, EXT1, NFKBIE, MEIS1, SH3BP4, AMBP, AREG, APOA2, VNN1, C3, NUPR1, IGSF3, KRT14,
PPP1R15A, JUP, SPRR3, SUPV3L1, DES, IER5, AHSG, YBX3, OXTR, PDIA3, HSPA5, HMOX1, CNN1, PERP, NOTCH2NLA, CSRP1, SNAI2, JAG1, ZNF91, KRT8, KIF5B, THBS2, PTN, S100A11, KRAS,
AKR1C2, ALDH3A1, RIPK4, COMMD4, OBSL1, ALCAM, OSBPL10, PPP1R3C, PPIB, CXCL5, ANPEP, CACNA2D2, TTR, APOH, RPN2, MAGEA3, SORBS2, BASP1, NEU1, AKR1C1, REG1A, APOA1, MN1, NOTCH2, COL9A2,
CA12, PCNA, DUSP11, GAS1, IGF1R, BRD2, APOC3, RRAD, MITF, AMDHD2, AK1, GAREM1, INPP4B, CST3, AKAP12, RGS13, PXDN, MSLN, CD9, CYP4B1, TOB1, CRK, PHLDA1, KRT23, PLLP,
SDC4, CEBPB, F2RL1, EREG, TAP1, CXCL2, UGT2B4, KLF4, KLHL41, VTCN1, ADAM9, LGALS3BP, RYR1, GPNMB, BEX3, SQLE, BPIFA1, DYNLL1, ATP1A1, QSOX1, KIAA0319L, IGHMBP2, FGG, H2BC12, RPS6KA3,
PTPN3, AFP, TFF2, SP100, NOP56, ROBO1, KLK10, TSPO, M6PR, SST, FLRT3, BAG3, IFRD2, PLXNA1, MET, SPINK1, TRAF3IP2, NEAT1, IRX5, MAOB, RHOBTB1, ETS2, ACTN1, CTNND1, RRAGC,
PDLIM4, CRABP2, MNAT1, ABHD4, FMO3, PGC, SLPI, GPX3, CAVIN3, TRIM16, MVP, LRRC17, RTN2, MYH10, KRT5, DDIT4, ZCCHC24, TOMM34, WFDC2, CPNE1, PDGFRA, ADA, TCN1, PXDC1, SERPINC1,
KCNF1, BTF3P11, MECOM, ACP2, ANXA9, GATA2, SDF2L1, P3H2, ARHGAP12, GAPDH, MBL2, ARHGEF2, TNNC1, AHNAK, XBP1, MT2A, TULP3, PHC2, S100A10, C4BPA, DUSP1, ATG101, EDN1, CTSD, OXA1L,
MYLIP, COL16A1, MAP3K7CL, CTDSPL, TAGLN, COQ8A, KLK5, FILIP1L, KLHL21, ACTG2, ORM1, ZNF580, CYB5R1, SOX9, CTSB, MTMR1, EIF5, ACAA1, PLPPR3, ANXA10, CAVIN1, PKM, TESC, PLEKHM1

Decreased expression (249):
RPS4Y1, TXNDC9, EIF1AY, KDM5D, SNAP25, CASP10, NEFH, WASHC4, SLC26A3, NRN1, CHGB, GJA1, FABP7, SELENOP, BLTP2, GPM6B, HPGD, F13A1, LMO3, DHDDS, AOC1, FRZB, SORD, FAR2, CEACAM1,
STMN2, ANOS1, ACACA, CNPY3, ENPP4, LY86, XPO7, CHKB, LRRN3, TGFBR3, PSAT1, CEP15, S100B, ADI1, CEACAM7, NTRK2, PARM1, MS4A6A, MEF2C, CLCA1, CCL4, ELOVL5, CCN2, EGR3, MFNG,
PLP1, BEX1, IL13RA2, MPC2, CDCA4, DHRS9, AQP1, NFATC3, IFITM1, NAMPT, BANK1, PRKDC, HSD11B2, VSNL1, DLD, OLFM1, TBC1D31, MAP2K6, NEBL, ENO2, CXCL14, KRT20, IRF8, CA4, APLP2,
PER2, CTNNA2, CYP26B1, MAOA, ASS1, FZD5, MEN1, SCRG1, RNASE6, SATB2, TMEM176B, GRB14, TIMM9, NDNF, THY1, LEFTY1, TMEM168, ITGAM, NELL2, VEGFA, NEFM, FCGBP, CLCA4, AIM2, MARCKS,
B4GALT6, PRDX2, CHI3L2, MGP, B3GNT1, MMP12, TSPAN7, CAV1, CD99, IL2RB, PADI2, EFHD1, NREP, MRPL42, CS, GOLGA8H, PTCH1, LAPTM5, PCSK1, BIN2, ALOX5AP, NCAM1, IQGAP2, RELB, SRP72,
SERPINB9, LAMP5, CCL13, CD93, SYT1, FCGR2A, CRIP1, SRGN, TYROBP, HOPX, MYO1C, KRT1, ARHGEF12, ACAT1, CRIP2, YWHAH, PIP5K1B, PSMD10, MS4A12, SV2B, CSGALNACT1, INPP4A, DCUN1D4, CLEC2B, CNOT8,
CDO1, CLDND1, KCNN2, RHOA, LIPT1, LST1, ACSF2, CA2, ABHD6, CHPT1, CD177, LY75, IGFBP5, DKK2, NPY1R, DHRS11, ANK2, CDK12, HSPA13, RNASET2, NFASC, CDC42EP4, SPARCL1, SUMO3, FGL2,
SAR1B, S100P, PLTP, RCAN2, FASN, AHCYL2, ZW10, UNG, DNAJB9, ECM2, KBTBD11, SDHAF3, TSPAN13, ACTR6, SMCHD1, DMXL1, PGAM1, SIRT3, RASA4, COL6A2, COL6A1, SERINC5, RNF38, PSD3, ZG16,
HLA-DMB, PDK1, SNHG32, PRAME, PCK1, RLIG1, SEMA4D, COG5, HEPH, RHOF, ALDH9A1, H2AZ2, NOX1, PTGER3, CRYAB, MICU2, CX3CR1, AKAP7, CADPS2, HECTD4, GSTA4, SLC2A5, SLC1A3, EAF2, HOXB7,
CDKN2C, DCTN4, PTGDS, PAK1, CRLF3, FRYL, GPM6A, PTPRO, CD300A, CYTL1, CARTPT, CD209, LAMP3, TCTN1, SPARC, DHFR, PTH2R, UGT8, TRIM36, APIP, SEC14L1, ALDH5A1, INSM1, CRYL1

Link: https://ncbi.nlm.nih.gov/gene/11238
